Organism: Homo sapiens
Source: Harmonizome dataset NIBR DRUG-seq U2OS MoA Box Gene Expression Profiles
Set type: drug perturbation
Association: gene-drug perturbation associations by differential expression of gene following drug perturbation
Measurement: gene expression by RNA-seq

Increased expression (26):
FKBP1A, TAGLN, PDIA4, APRT, VKORC1, NDUFA11, SLC12A7, TNNI3, CD63, KRT81, THOC6, RPL18, ATOX1, PSMB3, RPL10A, MYL2, NDUFA7, RCBTB2, IFITM3, SALL3, TIMM8B, ZNF740, ZC3H11A, MYBPHL, LSM7,
CSNK2B

Decreased expression (60):
- DHRS2 (dehydrogenase/reductase 2)
- DCAF11 (DDB1 and CUL4 associated factor 11)
- RBM8A (RNA binding motif protein 8A)
- VGF (VGF nerve growth factor inducible)
- STYX (serine/threonine/tyrosine interacting protein)
- GADD45GIP1 (GADD45G interacting protein 1)
- ID1 (inhibitor of DNA binding 1)
- HAUS8 (HAUS augmin like complex subunit 8)
- RNF26 (ring finger protein 26)
- KCNH8 (potassium voltage-gated channel subfamily H member 8)
- ACOT7 (acyl-CoA thioesterase 7)
- DDX19A (DEAD-box helicase 19A)
- TADA3 (transcriptional adaptor 3)
- DEXI (Dexi homolog)
- TMED9 (transmembrane p24 trafficking protein 9)
- DHRS4L2 (dehydrogenase/reductase 4 like 2)
- SFXN2 (sideroflexin 2)
- COA5 (cytochrome c oxidase assembly factor 5)
- HNRNPDL (heterogeneous nuclear ribonucleoprotein D like)
- GNB1 (G protein subunit beta 1)
- ZNF622 (zinc finger protein 622)
- HEBP1 (heme binding protein 1)
- TMEM258 (transmembrane protein 258)
- LPP (LIM domain containing preferred translocation partner in lipoma)
- TWIST2 (twist family bHLH transcription factor 2)
- SEC14L2 (SEC14 like lipid binding 2)
- MRPL43 (mitochondrial ribosomal protein L43)
- BYSL (bystin like)
- PCBP1 (poly(rC) binding protein 1)
- MAD2L2 (mitotic arrest deficient 2 like 2)
- SLC4A2 (solute carrier family 4 member 2)
- TRAPPC9 (trafficking protein particle complex subunit 9)
- ARPC1A (actin related protein 2/3 complex subunit 1A)
- SLC25A44 (solute carrier family 25 member 44)
- DUSP12 (dual specificity phosphatase 12)
- MIEN1 (migration and invasion enhancer 1)
- CDK2AP2 (cyclin dependent kinase 2 associated protein 2)
- METTL2A (methyltransferase 2A, tRNA N3-cytidine)
- TSC22D1 (TSC22 domain family member 1)
- UQCRH (ubiquinol-cytochrome c reductase hinge protein)
- SART1 (spliceosome associated factor 1, recruiter of U4/U6.U5 tri-snRNP)
- LTA4H (leukotriene A4 hydrolase)
- RBBP7 (RB binding protein 7, chromatin remodeling factor)
- HNRNPA2B1 (heterogeneous nuclear ribonucleoprotein A2/B1)
- FBXL15 (F-box and leucine rich repeat protein 15)
- TXNRD1 (thioredoxin reductase 1)
- MRPS26 (mitochondrial ribosomal protein S26)
- RNF220 (ring finger protein 220)
- PELP1 (proline, glutamate and leucine rich protein 1)
- ACAD9 (acyl-CoA dehydrogenase family member 9)
- WIZ (WIZ zinc finger)
- EP400 (E1A binding protein p400)
- QRICH1 (glutamine rich 1)
- SNAP23 (synaptosome associated protein 23)
- DOCK6 (dedicator of cytokinesis 6)
- POLL (DNA polymerase lambda)
- COX4I1 (cytochrome c oxidase subunit 4I1)
- GKN1 (gastrokine 1)
- ZNF12 (zinc finger protein 12)
- MOXD1 (monooxygenase DBH like 1)

Set: AD-09-MD49_0.1uM
Dose=0.1uM, 2-Chloro-4-[(3s,3as,4s)-4-Hydroxy-3-Methoxy-3a,4,5,6-Tetrahydro-3h-Pyrrolo[1,2-B]pyrazol-2-Yl]-3-Methylbenzonitrile, Androgen receptor modulator targeting AR (Novartis, 71239417)
Link: https://pubchem.ncbi.nlm.nih.gov/compound/71239417
